# cisplatin DB00515 human GSE47856 sample 3146

Organism: Homo sapiens
Source: Enrichr library Drug Perturbations from GEO
Set type: genes differentially expressed after treatment with a drug or compound
Resource: http://www.ncbi.nlm.nih.gov/geo/

Up-regulated or higher (392):
CXCL1 TCN2 CST6 RAET1E MACC1 TMEM156 GSTM3 CLDN6 HPS5 STAT2 LGALS9C CFTR KRT80 SH3TC2 PLEKHH2 DNAJC28 FLVCR2 BCL2L15 TIMP3 VGLL3 HCP5 UBALD2 ADPRH PLSCR4 CCDC80
LYZ MOXD1 OAS1 LYRM9 MGP ANXA3 SLC26A3 AKAP5 BCO1 SELENOP TRIM38 VIM RFX5 BCAM CCL2 MMP7 MINDY1 MIR147B PLAT VGLL1 WDTC1 SPATA6L TNFSF18 DAPP1 TRANK1
KLK5 CALB1 CD226 CLTRN IL1B IFITM2 HPSE SLC15A1 VTCN1 GATM HLA-DMA CYP24A1 ADAMTS12 RASGRP3 SYTL2 AQP3 GBA1LP C1R HLA-DRB4 LRAT ABCG2 MUC13 KRT4 MELTF CCDC9B
GNG11 LAMP3 MATN3 SERPINB9 IGFBP6 MXD1 LAMB2 ARHGAP29 C3 MR1 SPARC SLC7A7 LETM2 GPRC5B CSF2RA FOS HOXB2 TNNC1 HAPLN1 PDZK1IP1 HMGCL LIPH IFIT2 CLSTN3 ZC3H6
MYBL1 STYXL1 FBXO16 B2M APOL6 ZNF426 MAPDA PCDHB4 GPX8 HLA-DPA1 KDELR3 SLC16A5 TM4SF4 NR4A2 GASK1B KRT23 CBS ACTBL2 SLC25A27 DNAJC12 LCN2 GRAMD1C RASSF2 C5orf34 PRAME
IVD HSD17B14 ZFYVE1 APOL1 GPRC5A C4BPB SPRR3 MAP1LC3C USP11 TUFT1 VIL1 CHRNA6 ZNF114 UCHL1 CKMT1A C8orf44 UACA DHTKD1 ANKRD1 GEM GALNT5 RAB31 THBS3 NCEH1 IGFBP3
NAAA CP STAT4 KLK10 ZNF185 IL1RN CCL26 MX1 TLR3 STEAP4 MICB SAMD9 TSPAN1 FOLR1 PGAP1 RBMS2 GBP3 PCDH18 RLN2 LXN ADGRG6 PNPLA8 TRPV6 NEDD9 SLC12A2
OSR2 BIRC3 CXCL6 MORN3 PLK2 SLC5A9 CXCL2 ADGRF1 MB NPY4R C1orf116 MIR198 BMP2 LIFR RNF212 PPM1N IFIT3 APH1B EML2 RND1 PTGES LINC00467 PADI2 PON3 KLK6
PLAC8 MFGE8 PXMP4 HLA-DRB3 PDCD4 CFI GDF15 EMP1 DAB2 TRIM31 MFAP5 IFI30 PTPN6 RFPL4A ULBP2 PI3 DKK1 TMPRSS11E C1S CTSV HCAR3 NABP1 KCNN4 UPK2 PTPRB
FLJ37201 SLC16A12 CA11 BCAT1 FAM133A CYBRD1 SLPI SAMD9L DPP4 CHMP5 BTC TNFSF15 APBB1 NFKB2 TXK FOSB MNS1 HBEGF SULT1A2 TXNIP PHLDB2 IFT70B CAPN13 PDE1C HSPA2
GALC TRIM10 ANPEP SEMA3B HLA-J AXL F2R VTN TLR4 PLIN2 BCL6 CA13 LBH STOM TRIM6-TRIM34 IFIT1 IFI6 TIMP2 TLR1 MCAM GLYCTK TCN1 KRT81 PRDM1 OXCT1
AFAP1-AS1 FAM234B TMEM131L EPS8L3 SLFN12 AOX1 REP15 MAP3K12 BCO2 FBXO32 PLTP ZPBP2 IFI44 GLUL ARHGDIB AMOTL2 MUC20 GLRB ARHGAP18 SLC39A8 GBP2 DUSP5 OAS3 TP53INP1 CERCAM
CXCL5 ACSL5 PGM2L1 DMXL2 GABRP CGN SLFN5 LINC01559 CRYBG2 CFB GALNT6 RWDD2A CCL20 DENND2B MPP2 PTPRH YPEL2 SPAG1 PLD1 KIF3C PSMB8 TRIM22 ACSL1 TM4SF1 CCN1
RAB42 UGT2B15 PEG10 FAM171B GSN KPNA7 ZNF578 LOC100131581 DTX3L INPP1 CTSS CEACAM1 PSMB9 SCEL RASSF5 CLDN16 HLA-A PRRG1 TMPRSS11F NNT PARP9 TFPI2 SERPINB2 TRPC1 PTAFR
TDRKH OR4C6 RRAGD CXCL8 HOXB6 SLC12A6 SRGN PIPOX ZNF667-AS1 DAAM1 CAPG EFEMP1 ZBED2 FOLH1 BTN3A2 CALHM5 MBNL2 ANKRD13A TSPYL2 PSTPIP2 NPY5R PSG4 NECTIN4 ACSF2 IFITM3
IGFL1 PET117 CPA4 IFI44L EDIL3 LY75 CRABP2 KLHL41 NIBAN1 IDH2 ARL14 CALCRL SLAMF7 PLEKHB1 NIPAL3 CALCOCO1 TTLL7

Down-regulated or lower (208):
ACKR3, ACVR1, ADAMTS1, ADGRB3, ALB, ANTXR2, ANXA10, ARB2A, ARSB, BCAS3, BMPR1B, BMX, BRINP1, CAB39L, CACNG4, CADPS2, CBR1, CCNB3, CD101, CDH6, CEMIP, CLYBL, CNTN1, CNTN4, COMMD10,
CPLX2, CTSD, CXCL14, DCDC1, DEPTOR, DHRS2, DIAPH2, DLL1, DOCK4, DPH6, DPP10, DSEL, EID3, ELMO1, EPHA3, F13B, FLJ13744, FLJ45950, FLRT2, FST, GABRA3, GALNT10, GAS5, GINS2, GPC1,
GPC6, GRAP, GRIP1, GSTA1, GSTA2, H1-2, H1-3, H1-4, H1-5, H2AC11, H2AC12, H2AC13, H2AC14, H2AC15, H2AC16, H2AC17, H2AC18, H2AC20, H2AC21, H2AC25, H2AC4, H2AC6, H2AC7, H2AC8, H2BC10,
H2BC11, H2BC12, H2BC12L, H2BC13, H2BC14, H2BC17, H2BC20P, H2BC3, H2BC4, H2BC7, H2BC8, H2BC9, H3C1, H3C10, H3C11, H3C12, H3C2, H3C3, H3C7, H3C8, H4C12, H4C13, H4C14, H4C15, H4C16,
H4C2, H4C4, H4C5, H4C8, H4C9, HIPK2, HNF1A-AS1, HSP90AA6P, HSPE1, ID1, ID2, ID4, IGF1R, IMMP2L, ITIH2, ITPR2, JAG2, KCNIP4, KIAA0319, KRT75, LFNG, LINC01446, LOC100130876, LOC100507388, LONRF2,
LRP1B, LRP8, LRRC19, LTBP1, MAML3, MCM6, MGC24103, MIR19B1, MPP1, MSRA, NAALADL2, NBEA, NCK2, NCKAP5, NEFL, NELL2, NLGN1, NRG1, NT5E, OCLM, OCR1, OLFM4, OR10D3, OR2B6, OR2D2,
PART1, PIK3C2G, PLCB1, PPM1L, PPP2R2C, PRKG1, PTHLH, PTPRG, PWAR6, QTMAN, RNLS, ROBO1, SAMD5, SCFD2, SCN3A, SDK1, SERPINE1, SERPINE2, SHANK2, SLC25A21, SLC35F1, SLC39A11, SLC47A2, SLC9A9, SNAI2,
SNORA58, SNORA65, SNORA69, SNORA70B, SNORD103B, SNORD14C, SNORD14E, SNORD53, SNORD80, SNX29, SPOCK1, SPOCK3, STAG1, STX8, SUGCT, SYNM, TAS2R13, TAS2R14, TAS2R20, TAS2R43, TAS2R50, TCF4, THSD7B, TMEM117, TMEM232,
TRAPPC9, TRHDE-AS1, UGT2B4, VAV2, VPS13B, WNT5A, ZNF595, ZNF704

Study: GSE47856
